Gene list: Allyl Alcohol-25 mg/kg in Saline-Rat-Bone marrow-3d
Species: Rattus norvegicus
Database: Enrichr library DrugMatrix
Set type: genes differentially expressed in rat or human cells and tissues after a compound
Resource: https://ntp.niehs.nih.gov/drugmatrix/

Up-regulated or higher (374):
Asns Lrba Mcpt1 Gda Srrm2 Cish Hmga2 Dut Arpc1a Ddx27 Shmt2 Slk Banf1 Exosc2 Kcnj5 Lcn2 Arhgap45 Cxhxorf38 Dennd4b Ltb4r Laptm5 Cotl1 Tp53 Psmb3 Tln2
G3bp2 Prkag1 Sdf2l1 Odc1 Mrfap1 Ucp2 Slc6a18 Src Hal Vcam1 Galnt2 Isca1 Ppp1cc Nrbp1 Pom121 Lamtor4 Pklr Lcp1 Rexo2 C1qb Srsf5 Atp5f1d Sike1 Jkamp Foxa3
Tnfsf12 Atp5mc2 Bacc1 Serpini2 Clybl Pld2 Taldo1 Ccng1 Maml3 Cyb5a Psmd11 Crtc2 Eif4a1 Arih1 Vipr1 Pabir1 Mpst Bap1 Neu2 Kti12 Prph Apoa1 Trir Git2 Sert1
Ibsp Gstp1 Psmd13 Septin5 Serpina3m Plbd1 Grm7 Tnpo3 Ncln Isca2 Mgat1 Baat Slc7a12 Setd1a Ccr5 Chd3 Prr14 Pglyrp1 Tmem176a Map2k5 Khk Cnn2 Slc25a33 Erp29 Ier2
Adora3 Puf60 Npc2 Rhbdd3 Ppp1ca Emc6 Dpf1 Sdhb Adprs Vps29 Septin1 Arrdc1 Ubl4a Lgals3 Rpl6 Limd2 Mgat3 Farsb Plac8 Msrb1 Hpn Stx1b Cmtm7 Gss Arhgap8
Grn Tmpo Kcnn4 Dhrs1 Ncoa3 Tent4b Prr13 Sctr Gzma Cyb561a3 Flna Fth1 Or7a38e Rps10 Thpol1 Rnasel Scamp2 Gtf3c1 Gsta2 Zranb3 Hcfc1r1 C1qc Rgr Arl4a Gfra3
Gtpbp2 Efnb3 Jchain Popdc2 Ubxn6 B3gnt7 Wdr13 Pecr Pts Tgfbr1 Cyp1b1 Tarbp2 Slc14a1 Rrp7a Asic3 Rhoc Copz1 Abtb2 Fkbp5 Abhd8 Faap24 Slc6a8 Trim28 Fermt3 Hspa8
Pola2 Aph1a Rps3a Naxe Rps11 Alox5ap Lrg1 Lsm12 Lyz2 Vwf Gatad2b Adra2b Gypc Numa1 Ptpn7 Inhbe Ywhag Dusp2 Ddx1 Anapc15 Cavin2 Lgals3bp Slpi Cndp1 Rdh5
Katnbl1 Tln1 Ccdc174 Pias1 Hrk Syk Nkg7 Psmb9 Smad5 Mob2 Dpm2 Dohh Ppp3r1 Atp6v0b Rps15 Lage3 Akr1a1 Phospho1 Itm2c Psmd3 Capn15 Adora1 RGD1561181 Bach1 Psmb7
Usp5 Ciao2a Ypel3 Unc119 Spon2 Bloc1s2 Slc7a7 Exoc3l4 Tacr1 Otud3 Gar1 Fzd5 Creg1 Prpsap2 Chrna1 Pms2 Inpp5f Ca3 Prelid1 Deaf1 S100b Rabl6 Anapc2 C1qa Smco4
P2rx7 S100a4 Kcna2 Dctpp1 Nudt16l1 Ampd2 Sgf29 Ppm1f Adra1d Pgap6 LOC366772 Tmem158 Nptxr Rpl39 Usp2 Orm1 Crmp1 Sap18 Mbd3 Dusp5 Muc17 Capn9 Dazap1 Prf1 Pkd2
Pcmtd2 Grik5 Pfkl Spc24 Ncaph2 Rps17 Tmem14c Dapk1 Tpt1 Fam76a Psmb10 Psme4 Acyp1 Srrm1 Alox15 Alpk3 Lsp1 Usf2 Iqgap3 P2rx2 Lamp1 Polr2i Psmc4 Hmox1 Stk38
Pip5k1c Rpl29 Zfp219 Dnase1l3 F5 Smcp Gldc Scn4a Rasgrp2 Etnk1 Sft2d1 Hmgb2 Mfn2 Pycard Ubqln4 Tpsb2 Chst10 Smim8 Ppp4r3a Kifc1 Ccne1 Rai14 Ndufb8 Cbll1 Mag
Swi5 Atp1a3 Jun Ppp1r21 Acta2 Ctbp1 Mrps5 Sars1 Tmem223 Nlgn2 Ghdc Fmnl1 LOC682398 Alad Pcsk7 Vps51 LOC120101643 Stmp1 Adgre5 Eef1b2 Rpl35a Padi3 Vim Rapsn Psme1
Eif2s1 Ppp1r18 Hspa5 Pcna Lypla2 Cd320 Srd5a3 Musk Eif3g Creb1 Isyna1 Fn3k Fcna Gata1 Plpp6 Adam10 Tmem41a Tnf Lsm8 Cyp2c22 Ypel4 Bsg Arf5 Kmt2b

Down-regulated or lower (226):
Rbbp7, Trappc13, Rpl10a, Tspan3, Atp5mc3, Gusb, Calm2, Hmgn1, LOC685548, Atp6ap2, Bcap31, Uqcrc2, Slc40a1, Tnfsf13, Ca2, Cnppd1, Zc3h15-ps3, Tubb4b, Son, Stmn1, Tfrc, Xpo1, Ybx3, Sec11a, Cr1l,
Rbis, RT1-Da, Glul, Lsm5, Ssr2, Tmed9, Memo1, Cd36, Ubr7, Rbm39, Xpo7, Rpl32, Tram1, Vdac3, Stard7, Ubl3, Ndel1, Tagln2, Fech, Ube2j2, Tmed2, Rack1, Lig4, Itpa, Rab27a,
Kel, Gpbp1, Uba2, Ccl6, Cdv3l1, Dstn, Sdcbp, Snw1, Ankrd13c, Lyl1, Arl8b, Rpia, Stt3b, Cnot10, Tmem183a, Mki67, Emb, Gmfg, C17h6orf62-ps1, Tmcc2, Sparc, Cisd1, Haus4, Ip6k1, Rnf10,
Mknk1, Stk10, Ndufa5, Stradb, Cul3, Mxd4, Ltap1, Nup93, Rps20, Psma5, Ptpn11, Hopx, Urod, Rbm10, Diaph1, Kdelr2, Rrm1, Nup210, Chmp5, Pgk1, Alas2, Cxxc5, Ints14, Chchd3, Bpgm,
Atp5f1a, Mier1, Btf3, Txn1, Dnajc9, Txnip, Zfx, Cops4, Nme2, Fcnb, Hspe1, Tcp1, Rsad2, Ccdc47, Sypl1, Hbs1l, Smap2, Tyrobp, Top1, Rpl10, Gripap1, Zfp36l2, Marchf6, Gclm, Cdc50a,
Selenof, Uhrf2, Nfe2, Rps6, Ttyh3, Sdf4, Rab6a, Lsm14a, Sptbn1, Akt1, Mdh2, Akap17a, Ccz1, Serbp1, Zfp36l1, Anxa1, Wdr1, B3GNT1, Msl2, Tnc, Racgap1, Notch2, Psma2, Eif5, Pacc1,
Cdk11bl1, Ccni, Ceacam1, Ndufb5, Cert1, Gpnmb, Cbfb, Col1a1, Myh9, Pcbp1, Ankmy2, Tuba1b, H1f0, Fbxo11, Fundc1, Cltc, Rps19, Ube2b, Snx3, Rpl23, Tmed7, Ankrd10, Snrpel1, Sub1, Bnip3l,
Npm1, Rab5if, LOC120102456, Ldhal1, Nup107, Hp, Cfl1, Srsf11, Snx5, Polr2g, Anp32e, Cd53, Afg3l2, Slc30a9, Park7, Macroh2a1, Vdac2, Cd74, Srgn, Ptpn6, Arl2bp, Atp6v1a, Dhrs11, Rps8, Ap1s2,
Syvn1, Ranbp9, Commd8, Arf4, HIAT1, Mkrn1, Ppp1cb, Rbbp6, Zfand6, Thada, Rassf5, Hnrnpk, Hnrnpm, Hmgn3, Emc10, Ldha, Pnrc2, Prdx2, Prg2, Cdk1, Rpsa, Cd48, Nnt, Cdkn2c, Phb2,
Usp14
